Set: CPC014 MCF7 24H-BRD-A11702965-10.0
Species: Homo sapiens
Database: Enrichr library LINCS L1000 Chem Pert
Set type: genes differentially expressed after treatment with a drug or compound
Resource: https://clue.io/

Up-regulated or higher (165):
ACAA2, ADAM17, AGER, AHCYL2, AKR1A1, ALDH1A2, APOA1, ARHGAP19, ARHGAP22, ATP6V0E1, BAHCC1, BBIP1, CACNA1I, CALU, CAPN10, CARD8, CD164, CDK10, CEP57, CEP68, CHD8, CLOCK, CLU, COCH, COPS7B,
COPZ1, CRYGB, CTTN, CXCR5, CYP1A2, CYP51A1, DIMT1, DLGAP1, DTNA, DTX2, ECEL1, EIF5A, ENSA, FGFR3, FZR1, GFAP, GYG2, HAVCR1, HAX1, HBB, HNRNPA3, HSPG2, HTR3A, HUNK, HUS1,
ICA1, ID4, IDH3A, IDH3B, IDH3G, IER3IP1, IFI44L, IFNA14, IFNW1, IGF2R, IGFALS, IL22RA1, INPP5D, ISG20L2, ITCH, ITPR1, JUN, KAT8, KCND3, KCNJ3, KDM4A, KIF20A, KIRREL1, KLK13, KNL1,
KRIT1, KRT31, L1CAM, LAMP2, LDLRAP1, LETM1, LMF2, LOC145678, LOX, LPGAT1, MAP2K2, MAP4K5, MEIS3P1, MIA2, MPP3, MSX1, MT1G, MTCL1, MTMR7, MVB12B, NBR1, NCK1, NCR3, NEU2, NOS2,
NOTCH2, NOX4, NPBWR2, NPHS1, NPHS2, NPM1, NPR2, NPR3, NR3C1, NRP1, NRXN3, NTRK2, NUDT18, OPRPN, OR7A5, P2RY14, P2RY2, PATJ, PBX1, PCLAF, PCMT1, PGGT1B, PKP3, PLEKHH3, PLPBP,
PMEPA1, PMP22, PNOC, POU3F2, PPAN, PPFIBP2, PPIA, PPP1R9A, PPP6R1, PRAMEF11, PRKX, PRLR, PRPF18, PRR14, PTMA, QKI, RAB11FIP2, RADX, RASGRP2, RBCK1, RPS16, SCYL3, SIKE1, SNHG20, ST3GAL6,
SYNRG, TAFAZZIN, TBC1D1, TCF12, TCP10L, TEAD3, TM4SF1, TMEM106C, TMEM161A, TMEM62, TRIM38, ULK2, WWC2, ZWILCH, ZWINT

Down-regulated or lower (129):
- ABCG1 (ATP binding cassette subfamily G member 1)
- ACRV1 (acrosomal vesicle protein 1)
- ACTG1 (actin gamma 1)
- ADCY1 (adenylate cyclase 1)
- ADGRG3 (adhesion G protein-coupled receptor G3)
- ALDOC (aldolase, fructose-bisphosphate C)
- ANXA11 (annexin A11)
- AP3S2 (adaptor related protein complex 3 subunit sigma 2)
- APOC4 (apolipoprotein C4)
- ARG2 (arginase 2)
- ARHGAP25 (Rho GTPase activating protein 25)
- ARHGAP28 (Rho GTPase activating protein 28)
- ARIH2 (ariadne RBR E3 ubiquitin protein ligase 2)
- ARRB2 (arrestin beta 2)
- ASGR2 (asialoglycoprotein receptor 2)
- ASH1L (ASH1 like histone lysine methyltransferase)
- ASIC3 (acid sensing ion channel subunit 3)
- ASMT (acetylserotonin O-methyltransferase)
- ATP2A3 (ATPase sarcoplasmic/endoplasmic reticulum Ca2+ transporting 3)
- ATP2C1 (ATPase secretory pathway Ca2+ transporting 1)
- ATP6V0D1 (ATPase H+ transporting V0 subunit d1)
- ATP6V1D (ATPase H+ transporting V1 subunit D)
- ATXN7L1 (ataxin 7 like 1)
- B3GALT1 (beta-1,3-galactosyltransferase 1)
- BAD (BCL2 associated agonist of cell death)
- BCAT1 (branched chain amino acid transaminase 1)
- BECN1 (beclin 1)
- BNC1 (basonuclin zinc finger protein 1)
- BNC2 (basonuclin zinc finger protein 2)
- BRCA2 (BRCA2 DNA repair associated)
- BTC (betacellulin)
- CA12 (carbonic anhydrase 12)
- CAPRIN1 (cell cycle associated protein 1)
- CASP3 (caspase 3)
- CBFB (core-binding factor subunit beta)
- CCHCR1 (coiled-coil alpha-helical rod protein 1)
- CCL5 (C-C motif chemokine ligand 5)
- CD3G (CD3 gamma subunit of T-cell receptor complex)
- CD4 (CD4 molecule)
- CD86 (CD86 molecule)
- CENPC (centromere protein C)
- CEP135 (centrosomal protein 135)
- CFLAR (CASP8 and FADD like apoptosis regulator)
- CHD3 (chromodomain helicase DNA binding protein 3)
- CHMP6 (charged multivesicular body protein 6)
- CLCA2 (chloride channel accessory 2)
- CLCN7 (Cl-/H+ antiporter 7)
- CNOT4 (CCR4-NOT transcription complex subunit 4)
- CNTLN (centlein)
- COL18A1 (collagen type XVIII alpha 1 chain)
- CROCC (ciliary rootlet coiled-coil, rootletin)
- CTNND1 (catenin delta 1)
- DAXX (death domain associated protein)
- DDX19A (DEAD-box helicase 19A)
- DEGS1 (delta 4-desaturase, sphingolipid 1)
- DHRS2 (dehydrogenase/reductase 2)
- DNAH17 (dynein axonemal heavy chain 17)
- DNAI2 (dynein axonemal intermediate chain 2)
- DNAJA3 (DnaJ heat shock protein family (Hsp40) member A3)
- DNAJC4 (DnaJ heat shock protein family (Hsp40) member C4)
- DSP (desmoplakin)
- DUS4L (dihydrouridine synthase 4 like)
- EDNRB (endothelin receptor type B)
- EEF1D (eukaryotic translation elongation factor 1 delta)
- ELAVL1 (ELAV like RNA binding protein 1)
- ELF5 (E74 like ETS transcription factor 5)
- ELK4 (ETS transcription factor ELK4)
- EML3 (EMAP like 3)
- ERAP1 (endoplasmic reticulum aminopeptidase 1)
- ESRRA (estrogen related receptor alpha)
- ESS2 (ess-2 spliceosome associated protein)
- FBRS (fibrosin)
- FBXO11 (F-box protein 11)
- FBXW7 (F-box and WD repeat domain containing 7)
- FEZ2 (fasciculation and elongation protein zeta 2)
- FGF20 (fibroblast growth factor 20)
- FGFR2 (fibroblast growth factor receptor 2)
- FN1 (fibronectin 1)
- GATA4 (GATA binding protein 4)
- GGTLC2 (gamma-glutamyltransferase light chain 2)
- GNG11 (G protein subunit gamma 11)
- GNPDA1 (glucosamine-6-phosphate deaminase 1)
- GPD2 (glycerol-3-phosphate dehydrogenase 2)
- GPR161 (G protein-coupled receptor 161)
- GPR65 (G protein-coupled receptor 65)
- GPRC5B (G protein-coupled receptor class C group 5 member B)
- GRB10 (growth factor receptor bound protein 10)
- HEBP1 (heme binding protein 1)
- HEG1 (heart development protein with EGF like domains 1)
- HFE (homeostatic iron regulator)
- HIKESHI (heat shock protein nuclear import factor hikeshi)
- HLF (HLF transcription factor, PAR bZIP family member)
- HLTF (helicase like transcription factor)
- HMG20B (high mobility group 20B)
- HNRNPH2 (heterogeneous nuclear ribonucleoprotein H2)
- HROB (homologous recombination factor with OB-fold)
- HTATSF1 (HIV-1 Tat specific factor 1)
- HTR3B (5-hydroxytryptamine receptor 3B)
- IFNA2 (interferon alpha 2)
- IGL (immunoglobulin lambda locus)
- INPP1 (inositol polyphosphate-1-phosphatase)
- JADE2 (jade family PHD finger 2)
- JMJD6 (jumonji domain containing 6, arginine demethylase and lysine hydroxylase)
- KAT6A (lysine acetyltransferase 6A)
- KLHL21 (kelch like family member 21)
- LIPA (lipase A, lysosomal acid type)
- MELK (maternal embryonic leucine zipper kinase)
- METRN (meteorin, glial cell differentiation regulator)
- MNAT1 (MNAT1 component of CDK activating kinase)
- MYL9 (myosin light chain 9)
- NALF2 (NALCN channel auxiliary factor 2)
- OXA1L (OXA1L mitochondrial inner membrane insertase)
- PAK6 (p21 (RAC1) activated kinase 6)
- PHGDH (phosphoglycerate dehydrogenase)
- POP4 (POP4 ribonuclease P/MRP subunit)
- PXDC1 (PX domain containing 1)
- RAB11B (RAB11B, member RAS oncogene family)
- RAB27A (RAB27A, member RAS oncogene family)
- RAB3GAP1 (RAB3 GTPase activating protein catalytic subunit 1)
- SGCB (sarcoglycan beta)
- SLC25A14 (solute carrier family 25 member 14)
- STAT5B (signal transducer and activator of transcription 5B)
- TASOR2 (transcription activation suppressor family member 2)
- TCERG1 (transcription elongation regulator 1)
- TIMP2 (TIMP metallopeptidase inhibitor 2)
- TMCO1 (transmembrane and coiled-coil domains 1)
- TMEM109 (transmembrane protein 109)
- TMEM97 (transmembrane protein 97)
- USP14 (ubiquitin specific peptidase 14)
